Organism: Rattus norvegicus
Source: Enrichr library TG GATES 2020
Set type: genes differentially expressed in rat or human cells and tissues after a compound
Resource: https://toxico.nibiohn.go.jp/english/

Genes (38):
- Eeig2 (EEIG family member 2)
- Dyrk2 (dual specificity tyrosine phosphorylation regulated kinase 2)
- Tmem164 (transmembrane protein 164)
- Rgs16 (regulator of G-protein signaling 16)
- Nfe2 (nuclear factor, erythroid 2)
- Snx21 (sorting nexin family member 21)
- Fnip1 (folliculin interacting protein 1)
- Slc25a45 (solute carrier family 25, member 45)
- Grb7 (growth factor receptor bound protein 7)
- Lum (lumican)
- Dkk3 (dickkopf WNT signaling pathway inhibitor 3)
- Cpb1 (carboxypeptidase B1)
- Fan1 (FANCD2 and FANCI associated nuclease 1)
- Tom1l2 (target of myb1 like 2 membrane trafficking protein)
- Pak1 (p21 (RAC1) activated kinase 1)
- Klf4 (KLF transcription factor 4)
- Eif4ebp3 (eukaryotic translation initiation factor 4E binding protein 3)
- Topbp1 (DNA topoisomerase II binding protein 1)
- Ppm1k (protein phosphatase, Mg2+/Mn2+ dependent, 1K)
- RT1-S3 (RT1 class Ib, locus S3)
- Glipr1 (GLI pathogenesis-related 1)
- Ccnd1 (cyclin D1)
- Wsb1 (WD repeat and SOCS box-containing 1)
- Dbr1 (debranching RNA lariats 1)
- Cyp26a1 (cytochrome P450, family 26, subfamily a, polypeptide 1)
- Cdkl5 (cyclin-dependent kinase-like 5)
- Nceh1 (neutral cholesterol ester hydrolase 1)
- Atp1b1 (ATPase Na+/K+ transporting subunit beta 1)
- Pde4b (phosphodiesterase 4B)
- Xpo1 (exportin 1)
- Ildr2 (immunoglobulin-like domain containing receptor 2)
- Sqle (squalene epoxidase)
- Ptpro (protein tyrosine phosphatase, receptor type, O)
- Mef2d (myocyte enhancer factor 2D)
- Gpcpd1 (glycerophosphocholine phosphodiesterase 1)
- Shisa3 (shisa family member 3)
- Ccl24 (C-C motif chemokine ligand 24)
- Ggt5 (gamma-glutamyltransferase 5)

Set: 3hr chlorpropamide
